BRD-K08219523_5-nonyloxytryptamine_A549_6.0_h_10.0_um
Homo sapiens, Harmonizome dataset LINCS L1000 CMAP Signatures of Differentially Expressed Genes for Small Molecules

Set type: small molecule perturbation
Association: gene-small molecule associations by differential expression of gene following small molecule perturbation
Measurement: gene expression by L1000 assay

Increased expression (103):
1060P11.3 AARS1 ACSL1 ACSL3 ALCAM ARG2 ASNS ATF3 AZGP1 BNIP3L CAPG CCNB1IP1 CCNG2 CD40 CD52 CD55 CDKN1C CEACAM5 CFD CPA3 CTBP2 CYP1B1 CYP4B1 CYP51A1 DBI
DDIT3 DDIT4 DHCR24 DHCR7 DNAJB9 DUSP4 EBP EPAS1 FADS1 FADS2 FASN FDFT1 FDPS FGG FGR FRY FTH1 GARS1 GLS GPR137B HERPUD1 HMG20B HMGCR HMGCS1 HMOX1
HSD17B7 IDH1 IDI1 IGFBP2 INSIG1 IPO13 KLF4 LDLR LPIN1 LSS MME MMP12 MOCOS MSMO1 MT1X NEU1 NFIL3 NPC1 NPTX2 NSDHL NUPR1 ORAI3 PCK2 PDCD4 PDE2A
PHGDH PLIN2 POLR1D PPL PSAP PTGS2 RAP1GAP RGCC RHOB SARS1 SC5D SCD SHMT2 SLC2A3 SLC2A6 SLC7A7 SLC7A8 SPON2 SQLE STX1A TACSTD2 TRIB3 TSC22D1 TSC22D3 VAT1
VEGFA WIPI1 ZNF91

Decreased expression (51):
ABCA1 ADGRA3 AK1 ANK3 CADM1 CCL2 CCN1 CD24 CDC5L CDH11 CDH2 CFI COL3A1 DAPK1 DHFR DKK1 ELK3 FASTKD5 FERMT1 FKBP1A FYB1 GBP1 GLIPR1 HLA-DQB1 HSPB8
ID4 IRF1 ISOC1 KLF10 LYPD1 MAP2K3 MATN2 PFN2 PI3 PLK1 PPP1CC PRKACB RBP1 RNASET2 RRS1 SLC4A4 SLPI SNRPB STAT1 TFPI2 THBS1 TMEM230 TPM1 TSPAN7 WWTR1
ZWINT
